Organism: Homo sapiens
Source: Harmonizome dataset Carcinogenome Chemical Perturbation Carcinogenicity Signatures
Set type: small molecule perturbation
Association: gene-small molecule perturbation associations by differential expression of gene following small molecule perturbation
Measurement: gene expression by L1000 assay

Increased expression (19):
- NUDT9 (nudix hydrolase 9)
- EAPP (E2F associated phosphoprotein)
- MSRA (methionine sulfoxide reductase A)
- ABCC5 (ATP binding cassette subfamily C member 5)
- CSK (C-terminal Src kinase)
- LOC122526780 (uncharacterized LOC122526780)
- PPARG (peroxisome proliferator activated receptor gamma)
- EPHB2 (EPH receptor B2)
- CYCS (cytochrome c, somatic)
- HSPA1A (heat shock protein family A (Hsp70) member 1A)
- CCNF (cyclin F)
- CEP57 (centrosomal protein 57)
- JADE2 (jade family PHD finger 2)
- SSBP2 (single stranded DNA binding protein 2)
- ADGRE5 (adhesion G protein-coupled receptor E5)
- RFNG (RFNG O-fucosylpeptide 3-beta-N-acetylglucosaminyltransferase)
- RBM14-RBM4 (RBM14-RBM4 readthrough)
- PTDSS1 (phosphatidylserine synthase 1)
- NTHL1 (nth like DNA glycosylase 1)

Decreased expression (42):
- IARS2 (isoleucyl-tRNA synthetase 2, mitochondrial)
- LDHD (lactate dehydrogenase D)
- C2CD5 (C2 calcium dependent domain containing 5)
- MAP7 (microtubule associated protein 7)
- GNAS (GNAS complex locus)
- WASHC4 (WASH complex subunit 4)
- SLC35F2 (solute carrier family 35 member F2)
- TLCD3A (TLC domain containing 3A)
- PCNA (proliferating cell nuclear antigen)
- AZGP1 (alpha-2-glycoprotein 1, zinc-binding)
- PRKACG (protein kinase cAMP-activated catalytic subunit gamma)
- DNAJB6 (DnaJ heat shock protein family (Hsp40) member B6)
- DERA (deoxyribose-phosphate aldolase)
- RPS5 (ribosomal protein S5)
- SERPINB7 (serpin family B member 7)
- GNA11 (G protein subunit alpha 11)
- KRT34 (keratin 34)
- FLT3 (fms related receptor tyrosine kinase 3)
- SHCBP1L (SHC binding and spindle associated 1 like)
- ST6GALNAC5 (ST6 N-acetylgalactosaminide alpha-2,6-sialyltransferase 5)
- HOOK1 (hook microtubule tethering protein 1)
- LGALS7B (galectin 7B)
- PDHX (pyruvate dehydrogenase complex component X)
- HLA-DMA (major histocompatibility complex, class II, DM alpha)
- TGFBR1 (transforming growth factor beta receptor 1)
- CYLC2 (cylicin 2)
- KRT16 (keratin 16)
- AKAP4 (A-kinase anchoring protein 4)
- PRRX1 (paired related homeobox 1)
- RLIG1 (RNA 5'-phosphate and 3'-OH ligase 1)
- LDHC (lactate dehydrogenase C)
- NR0B1 (nuclear receptor subfamily 0 group B member 1)
- LDHAL6B (lactate dehydrogenase A like 6B)
- SCN4A (sodium voltage-gated channel alpha subunit 4)
- GFPT2 (glutamine--fructose-6-phosphate transaminase 2)
- DNAH17 (dynein axonemal heavy chain 17)
- LEMD3 (LEM domain containing 3)
- APPL2 (adaptor protein, phosphotyrosine interacting with PH domain and leucine zipper 2)
- FOS (Fos proto-oncogene, AP-1 transcription factor subunit)
- DDIT4 (DNA damage inducible transcript 4)
- NHLRC1 (NHL repeat containing E3 ubiquitin protein ligase 1)
- PDHA2 (pyruvate dehydrogenase E1 subunit alpha 2)

Set: CRCGN011_HEPG2_24H:P14
4-(4-aminobenzyl)phenylamine 10.09 um perturbation at 24 h in HEPG2 (Carcinogenome)
